Organism: Homo sapiens
Source: Harmonizome dataset CMAP Signatures of Differentially Expressed Genes for Small Molecules
Set type: small molecule perturbation
Association: gene-small molecule associations by differential expression of gene following small molecule perturbation
Measurement: gene expression by microarray

Increased expression (98):
ABCB6, ABCC1, ABHD4, ADM, AKR1B10, AKR1C1, AKR1C2, AKR1C3, ALDH3B1, ATF3, BRF2, CBR3, CCDC186, CD44, CDKN1A, CHAC1, COL5A1, CSRP2, CTH, CYLD, CYP4F11, DDIT3, DDIT4, DIP2C, DNAJB1,
DNAJB4, DOCK9, DTNA, ENPEP, EPHB3, ERN2, FAS, FOSL1, GABARAPL1, GADD45A, GADD45G, GCLC, GCLM, GLS, HMOX1, HSPA12A, HSPA1A, HSPA6, HSPH1, IGFBP5, IL15RA, ITPKC, KLF6, KLF9, LPIN1,
MAFF, MAFG, MALT1, MAP1B, MAP1LC3B, MBD1, ME1, MED12, MFAP2, MIR22HG, MIR9-1HG, MLLT11, MPP3, NAP1L2, NDRG1, NMT2, OSGIN1, PAX5, PCSK7, PMAIP1, PTPN11, REEP1, RIT1, RNF19B, RRBP1,
SEL1L3, SERPINH1, SIX2, SLC1A4, SLC7A1, SLC7A11, SLC7A8, SPSB3, SQSTM1, STYK1, SUPT3H, TAF9B, TBCD, TES, TNFRSF21, TNFSF9, TTBK2, TXNRD1, VAPB, WWP2, ZFAND5, ZNF10, ZNF365

Decreased expression (99):
RECQL4, RIPPLY3, RGS16, CCNE2, STARD13, NCAPH, CISH, PGP, LHPP, PRR15L, RAD54L, MBTD1, CEP131, RANGRF, CCDC25, FUZ, LCP1, BACE1, TRAPPC12, CAPN1, MEIS1, CAMTA2, TSPAN5, ZNF787, LINC00115,
FMO4, TRPM4, PLA2G10, KIFC1, GPR19, PTPN9, MRNIP, CPPED1, HIVEP1, PTK6, LIG4, MATK, P2RY2, FBXL15, ESRP2, ADCY6, LNPEP, ZNF276, LAMA5, ANKRD28, ATAD5, CYP26A1, TSPAN1, CBX7, JMJD4,
LIN7B, MYO1E, MAFB, PIGH, WDR76, ZNF768, PRKCD, PACS1, SULF1, HOXC13, CBFA2T3, SUSD4, DSCAM, ASB9, SMUG1, GJA1, RHBDF2, ZNF350, ABTB2, NPY1R, WDR19, ZNF552, CTDSP1, ASPSCR1, RFTN1,
EVL, SLC19A2, MTCL1, LRFN3, SLC6A14, XYLT2, ASH1L, CCNE1, SLC25A23, TANC2, ANKRD36, WDR62, SLC25A40, HLA-J, ZNF668, CAMK2N1, PEX11A, OTUD3, SHPK, SGPP1, SMPDL3B, FHIP2B, RAPGEFL1, LIN7A

Set: 15-delta prostaglandin J2-6990
